# CPC010 HT29 6H-cyproheptadine hydrochloride-10.0

Organism: Homo sapiens
Source: Enrichr library LINCS L1000 Chem Pert
Set type: genes differentially expressed after treatment with a drug or compound
Resource: https://clue.io/

Up-regulated or higher (91):
- ABCF2 (ATP binding cassette subfamily F member 2)
- ABCG4 (ATP binding cassette subfamily G member 4)
- ABHD17A (abhydrolase domain containing 17A, depalmitoylase)
- ACSBG1 (acyl-CoA synthetase bubblegum family member 1)
- ACTG1 (actin gamma 1)
- ACTN1 (actinin alpha 1)
- ADAM17 (ADAM metallopeptidase domain 17)
- AKR1B1 (aldo-keto reductase family 1 member B)
- AMDHD2 (amidohydrolase domain containing 2)
- APOE (apolipoprotein E)
- ARFRP1 (ARF related protein 1)
- ARHGAP33 (Rho GTPase activating protein 33)
- ARHGAP35 (Rho GTPase activating protein 35)
- ARPC4 (actin related protein 2/3 complex subunit 4)
- ARRB2 (arrestin beta 2)
- ART1 (ADP-ribosyltransferase 1)
- ASIC2 (acid sensing ion channel subunit 2)
- ATG9A (autophagy related 9A)
- ATP2B1 (ATPase plasma membrane Ca2+ transporting 1)
- ATP2B2 (ATPase plasma membrane Ca2+ transporting 2)
- ATP2B3 (ATPase plasma membrane Ca2+ transporting 3)
- ATP2B4 (ATPase plasma membrane Ca2+ transporting 4)
- ATP6V1C1 (ATPase H+ transporting V1 subunit C1)
- ATPAF2 (ATP synthase mitochondrial F1 complex assembly factor 2)
- AURKA (aurora kinase A)
- BAG4 (BAG cochaperone 4)
- BAHCC1 (BAH domain and coiled-coil containing 1)
- BAP1 (BRCA1 associated deubiquitinase 1)
- BCLAF1 (BCL2 associated transcription factor 1)
- BECN1 (beclin 1)
- BTBD3 (BTB domain containing 3)
- CACNG4 (calcium voltage-gated channel auxiliary subunit gamma 4)
- CACNG5 (calcium voltage-gated channel auxiliary subunit gamma 5)
- CARMIL1 (capping protein regulator and myosin 1 linker 1)
- CASP5 (caspase 5)
- CAT (catalase)
- CAV1 (caveolin 1)
- CCHCR1 (coiled-coil alpha-helical rod protein 1)
- CCR9 (C-C motif chemokine receptor 9)
- CDC40 (cell division cycle 40)
- CEP83 (centrosomal protein 83)
- CERS4 (ceramide synthase 4)
- CHRNG (cholinergic receptor nicotinic gamma subunit)
- CISD1 (CDGSH iron sulfur domain 1)
- CPS1-IT1 (CPS1 intronic transcript 1)
- CYP3A7 (cytochrome P450 family 3 subfamily A member 7)
- DPYSL3 (dihydropyrimidinase like 3)
- DSCR4 (Down syndrome critical region 4)
- EDEM3 (ER degradation enhancing alpha-mannosidase like protein 3)
- EN1 (engrailed homeobox 1)
- ESR1 (estrogen receptor 1)
- FAM149B1 (family with sequence similarity 149 member B1)
- FBXO28 (F-box protein 28)
- FDFT1 (farnesyl-diphosphate farnesyltransferase 1)
- FGFR2 (fibroblast growth factor receptor 2)
- FKBP4 (FKBP prolyl isomerase 4)
- FUS (FUS DNA/RNA binding protein)
- GABRB3 (gamma-aminobutyric acid type A receptor subunit beta3)
- GALNT2 (polypeptide N-acetylgalactosaminyltransferase 2)
- GPR22 (G protein-coupled receptor 22)
- GZMA (granzyme A)
- HCG4 (HLA complex group 4)
- HEMK1 (HemK methyltransferase 1, mitochondrial release factors N(5)-glutamine)
- HNF4G (hepatocyte nuclear factor 4 gamma)
- HNRNPAB (heterogeneous nuclear ribonucleoprotein A/B)
- HOMER2 (homer scaffold protein 2)
- IFNA2 (interferon alpha 2)
- INPP1 (inositol polyphosphate-1-phosphatase)
- INTS3 (integrator complex subunit 3)
- JPT2 (Jupiter microtubule associated homolog 2)
- KCNF1 (potassium voltage-gated channel modifier subfamily F member 1)
- KHDC4 (KH domain containing 4, pre-mRNA splicing factor)
- KLHL21 (kelch like family member 21)
- KRT10 (keratin 10)
- LIPA (lipase A, lysosomal acid type)
- NABP1 (nucleic acid binding protein 1)
- NOS3 (nitric oxide synthase 3)
- OPLAH (5-oxoprolinase, ATP-hydrolysing)
- P4HTM (prolyl 4-hydroxylase, transmembrane)
- PPIL2 (peptidylprolyl isomerase like 2)
- PTK2B (protein tyrosine kinase 2 beta)
- PWP1 (PWP1 homolog, endonuclein)
- RAC2 (Rac family small GTPase 2)
- REEP5 (receptor accessory protein 5)
- RHOV (ras homolog family member V)
- SH3BP5 (SH3 domain binding protein 5)
- SYK (spleen associated tyrosine kinase)
- TMCO1 (transmembrane and coiled-coil domains 1)
- TP53BP1 (tumor protein p53 binding protein 1)
- URI1 (URI1 prefoldin like chaperone)
- UTP14A (UTP14A small subunit processome component)

Down-regulated or lower (34):
ADAMTS6, ANK2, APOA1, ATP5PF, ATP8B2, BBIP1, BDH1, CEP68, CHERP, CIZ1, CLTA, CLU, COL4A3, CYLC1, DOCK9, ENSA, FOXM1, GPAA1, HUNK, IDUA, KLHL20, LIG3, MBNL1, MIA2, NGRN,
OLFML2B, OPRM1, P2RY2, PDLIM1, PRPF18, PTK2, STAT5B, TRAP1, YRDC
